# Norepinephrine (hydrochloride)_SNU-423

Organism: Homo sapiens
Source: Harmonizome dataset Tahoe Therapeutics Tahoe 100M Perturbation Atlas
Set type: drug perturbation
Association: gene-drug perturbation associations by differential expression of gene following drug perturbation
Measurement: gene expression by RNA-seq

Norepinephrine (hydrochloride) perturbation in SNU-423 cell line (Tahoe Therapeutics)

Increased expression (100):
- IER3 (immediate early response 3)
- TRIO (trio Rho guanine nucleotide exchange factor)
- TPT1 (tumor protein, translationally-controlled 1)
- NAP1L1 (nucleosome assembly protein 1 like 1)
- HDAC9 (histone deacetylase 9)
- ANKRD1 (ankyrin repeat domain 1)
- HNRNPA2B1 (heterogeneous nuclear ribonucleoprotein A2/B1)
- HSP90AA1 (heat shock protein 90 alpha family class A member 1)
- MT2A (metallothionein 2A)
- SQSTM1 (sequestosome 1)
- ASPH (aspartate beta-hydroxylase)
- ZSWIM6 (zinc finger SWIM-type containing 6)
- WWOX (WW domain containing oxidoreductase)
- RHOBTB3 (Rho related BTB domain containing 3)
- NEDD4L (NEDD4 like E3 ubiquitin protein ligase)
- IGFN1 (immunoglobulin like and fibronectin type III domain containing 1)
- RPL4 (ribosomal protein L4)
- KDM3A (lysine demethylase 3A)
- ANXA2 (annexin A2)
- ACTG1 (actin gamma 1)
- SYNJ2 (synaptojanin 2)
- EPB41L2 (erythrocyte membrane protein band 4.1 like 2)
- ZBTB38 (zinc finger and BTB domain containing 38)
- PRKDC (protein kinase, DNA-activated, catalytic subunit)
- INTS6 (integrator complex subunit 6)
- NPM1 (nucleophosmin 1)
- LDHA (lactate dehydrogenase A)
- RPS24 (ribosomal protein S24)
- HNRNPH1 (heterogeneous nuclear ribonucleoprotein H1)
- BACE2 (beta-secretase 2)
- MLPH (melanophilin)
- HLA-E (major histocompatibility complex, class I, E)
- RPL37A (ribosomal protein L37a)
- PCLO (piccolo presynaptic cytomatrix protein)
- NAV2 (neuron navigator 2)
- VCL (vinculin)
- SVIL (supervillin)
- GPC6 (glypican 6)
- TBC1D8 (TBC1 domain family member 8)
- EXT1 (exostosin glycosyltransferase 1)
- CRY1 (cryptochrome circadian regulator 1)
- AHNAK (AHNAK nucleoprotein)
- IQCJ-SCHIP1 (IQCJ-SCHIP1 readthrough)
- PITPNC1 (phosphatidylinositol transfer protein cytoplasmic 1)
- SMAD3 (SMAD family member 3)
- CTNNB1 (catenin beta 1)
- DUSP10 (dual specificity phosphatase 10)
- APP (amyloid beta precursor protein)
- MYL6 (myosin light chain 6)
- IPO7 (importin 7)
- ANXA1 (annexin A1)
- SLC2A3 (solute carrier family 2 member 3)
- HSPA8 (heat shock protein family A (Hsp70) member 8)
- ZEB1 (zinc finger E-box binding homeobox 1)
- PJA2 (praja ring finger ubiquitin ligase 2)
- EIF4G2 (eukaryotic translation initiation factor 4 gamma 2)
- ABTB2 (ankyrin repeat and BTB domain containing 2)
- RPLP0 (ribosomal protein lateral stalk subunit P0)
- EIF4A1 (eukaryotic translation initiation factor 4A1)
- ABL2 (ABL proto-oncogene 2, non-receptor tyrosine kinase)
- FHIT (fragile histidine triad diadenosine triphosphatase)
- WTAP (WT1 associated protein)
- IRS2 (insulin receptor substrate 2)
- MYO10 (myosin X)
- GLIPR1 (GLI pathogenesis related 1)
- EFNA5 (ephrin A5)
- RPL7 (ribosomal protein L7)
- YWHAB (tyrosine 3-monooxygenase/tryptophan 5-monooxygenase activation protein beta)
- TM4SF1 (transmembrane 4 L six family member 1)
- SOX9 (SRY-box transcription factor 9)
- XPO1 (exportin 1)
- RYBP (RING1 and YY1 binding protein)
- COL5A1 (collagen type V alpha 1 chain)
- G3BP1 (G3BP stress granule assembly factor 1)
- ICAM1 (intercellular adhesion molecule 1)
- BNIP3L (BCL2 interacting protein 3 like)
- CD59 (CD59 molecule (CD59 blood group))
- GLS2 (glutaminase 2)
- RSL1D1 (ribosomal L1 domain containing 1)
- NASP (nuclear autoantigenic sperm protein)
- STX3 (syntaxin 3)
- RUNX1 (RUNX family transcription factor 1)
- MCTP1 (multiple C2 and transmembrane domain containing 1)
- CALM2 (calmodulin 2)
- STAT1 (signal transducer and activator of transcription 1)
- CCND1 (cyclin D1)
- PRELID2 (PRELI domain containing 2)
- STC1 (stanniocalcin 1)
- ZDHHC14 (zDHHC palmitoyltransferase 14)
- ZC3H12C (zinc finger CCCH-type containing 12C)
- ERO1A (endoplasmic reticulum oxidoreductase 1 alpha)
- FAM107B (family with sequence similarity 107 member B)
- IRF1 (interferon regulatory factor 1)
- CTNND1 (catenin delta 1)
- DDX3X (DEAD-box helicase 3 X-linked)
- CNNM2 (cyclin and CBS domain divalent metal cation transport mediator 2)
- PPFIBP1 (PPFIB scaffold protein 1)
- SSR1 (signal sequence receptor subunit 1)
- PARP14 (poly(ADP-ribose) polymerase family member 14)
- IFIH1 (interferon induced with helicase C domain 1)

Decreased expression (100):
AKAP12 IGFBP3 SPARC VIM VEGFA FN1 CADM1 VCAN CD44 FRMD4A FTH1 KCNMA1 NDRG1 PDE10A UGCG NAMPT GLIS3 EEF2 EDIL3 LRRFIP1 TANC2 RAI14 P4HB ZMYND8 EGR1
ZCCHC7 ABCA1 FLNB SOD2 HLA-A PHLDB2 P4HA1 PAPPA RBPJ AKT3 LOX MSN DIAPH2 SDK1 GOLGA4 DST ZFP36L1 PLOD2 SCD TMSB10 NR3C1 CLMP FRMPD4 ATRX TENT5A
KDM2A P4HA2 PCBP2 PHLDA1 SBF2 PLIN2 C3 ATP13A3 BIRC6 RBMS3 STC2 KMT2E CITED2 PTPN12 MAP4 PTBP3 WASF2 AFF4 HUWE1 RTN4 PRRC2C ADAM12 PHF21A TGFBI COL8A1
ARFGAP3 IL6 GRIN2A MMP12 ASH1L AKAP9 LRRC7 AGTPBP1 NGLY1 ENO2 TAPBP HSP90AB1 GBE1 PIK3C2A COL1A2 CDCP1 VMP1 EGFR BTG1 KDM5B MATR3 THOC2 BNIP3 OSMR CFB
